BRD-K49443464
Homo sapiens, Harmonizome dataset LINCS L1000 CMAP Chemical Perturbation Consensus Signatures

Set type: small molecule perturbation
Association: gene-small molecule associations by differential expression of gene following small molecule perturbation
Measurement: gene expression by L1000 assay

Increased expression (198):
OXSR1, HIPK1, TCERG1, IBTK, RAB6A, DOCK9, MCFD2, TXNRD1, KAT6B, ARHGEF2, SENP6, GORASP1, SF3A1, TGOLN2, MBTPS1, NCKAP1, BACE1, JAG1, SMC3, AUTS2, DENND4B, RAPGEF2, AKAP9, CUL4A, MAU2,
ANKS1A, BBS1, IL4R, GOLGA4, PHF3, ARHGAP26, SSH1, KTN1, MARCKS, NCOR1, SLC35E2B, PDIA5, HMG20A, CDC42BPB, ARGLU1, CEP68, SEC24B, PPFIA1, UPF3A, SYNJ2, SCN3A, POFUT2, SEC14L1, MAPK1IP1L, SETD5,
ATRN, B4GALT4, NOTCH3, ATAD2B, ATP2A2, DYRK1A, BLTP1, NPIPA1, SERTAD2, DSG2, BHLHE40, SCAPER, SLC36A1, SMC4, TPR, SORBS2, DST, MYO10, UGP2, TCEAL4, GFPT1, BICRAL, CAMSAP1, SRSF4, MLLT3,
RALBP1, XBP1, EPHA2, P4HA2, RAF1, RSF1, RREB1, ATXN10, POGK, SRRM1, USP25, SGMS1, LBH, TRIM44, TMEM131, TNS3, VEGFC, ROR1, CDYL, CKAP4, SIPA1L1, BTN2A1, TCF4, PKM, NCOA1,
WNT2B, VEGFA, SLC2A3, WAC, TJP1, MAPK6, CYTIP, LMO7, VPS54, SLC43A1, PCBP1, CCDC90B, LINC01963, PODXL, ZNHIT6, FCHSD2, ZBTB40, GTPBP2, GPR183, ROCK1, NSD2, SLCO1B3, RNF111, ANKRD17, PAFAH1B1,
NID2, IQSEC1, SMAD4, TNFAIP1, EIF6, CBX1, ARCN1, RTF1, DUSP5, PKP4, YTHDC1, ENC1, PLAA, CYP2C19, BTN3A2, PPP2CB, C11orf24, FOSL2, PTPN12, GOLGA5, FBXO7, UPF1, RIPK2, ZC3H11A, HIVEP1,
NAV2, DAAM2, KRIT1, DENND5A, PKD1P1, DSP, MLPH, MAP3K4, FNDC3A, MPRIP, MAGEC1, SEC24D, NOTCH2, INAVA, PHKB, AGR2, SLC38A2, REC8, PTPN11, FBXO34, HDGF, COL5A1, PRR16, CEP192, PDXDC1,
ARMCX2, ZNF280D, KATNIP, PLCB4, HSP90B1, NUMB, FTH1, LTN1, CPSF7, MAP2K1, GATAD1, YARS1, ANKRD12, NF1, UBE2Q1, SPRED2, REPIN1, IRAK3, SLC29A2, IL21, DENND4A, KDM3B, DOCK10

Decreased expression (382):
PCDHA10, BCL7C, CAMK1, MUC3A, ZNF771, RPS6KA1, CENPO, IGFLR1, NDUFA9, MATK, ZMAT5, GPS1, ACOT8, CLSTN3, ACSM1, TEX264, GATC, ST3GAL4, H2AC14, RAB4B, SLC7A10, NUBP2, LINC01587, DCXR, H2AC13,
NEUROG3, NDUFB8, LOC283683, DGCR6L, MOB3B, FBXL15, SIVA1, ADRA2B, MYCNOS, TRMU, HMX1, TMEM160, TRPM8, CENPX, H2AC18, SMPD2, FADS3, CGB3, ATOH1, ZSCAN2, LYL1, SLF2, CYB561D2, PXMP2, GP1BB,
WDR25, RASSF1, CNPY4, TUSC2, ATP6V0B, NCAPH2, PRRG2, EYA4, WDR76, MAPK3, GET3, CERS4, SIRT2, DBF4B, PFDN6, SPAM1, NDUFB11, GRK1, SSNA1, SLC26A1, COX5B, LIM2, CCDC57, ZNF362, PRKAG1,
SNCG, FBXO2, SULT1B1, ACADS, TACO1, CITED1, POP4, MVK, KCNQ2, MATN4, BBLN, OR3A2, MZT2A, EMC9, ZNF205, ORMDL2, UBTD1, PSPN, SSTR3, ABCB8, RAC3, SEMA6C, SYNGR2, PITX3, NPFFR1,
EPN1, PRR34, PQBP1, SDK2, RHOC, DCTPP1, SAP30BP, NDUFB7, NBR2, SGTA, REM1, NTN3, TREX2, LHX5, CES1P1, GINS4, HROB, ATOX1, ROM1, BIRC5, GRAP, CLTB, ABCD1, CEACAM3, AQP7,
CLDN6, NMUR1, ARR3, CTSW, TYROBP, PODXL2, CEND1, CENPM, APRT, DOK3, SDF2, TMEM59L, FZD9, S1PR5, CLEC10A, ANKRD2, NDUFS7, HAUS7, CIB2, ATP5MC1, SNX17, CHRNB2, TMUB2, RTEL1, CRYBB2P1,
PMVK, GFER, KANK3, UQCR10, GJA3, PSMD13, TXNRD2, ANGPTL4, NRBP1, LSM7, EPO, PDCD1, SLC49A3, SLC25A10, ARVCF, EIF4A1, HEYL, ABO, H1-1, CINP, NPIPB3, TM7SF2, PAX3, NAA10, TRNAU1AP,
TBX10, ZNF551, SNAPC2, BTNL3, CRYGC, CCIN, CCL2, ARHGDIG, ALG3, GALR2, MRPL52, DLST, DOHH, FNDC4, TXN2, SURF2, WDR62, BRME1, VAMP5, MRPL41, TRMT2B, CRYBB2, SLC18A3, EFNB1, TWF2,
SPTBN4, E2F1, COMMD9, MOSPD3, PRLH, TP53TG5, PIN1, WNT7A, LIN7B, SSTR5, KCNK13, SLC6A12, PPP4C, GJA8, CIDEA, GBX2, CHST8, VRTN, SLC6A11, GID8, CDHR2, SNRNP25, CRYBB3, P2RX3, TONSL,
KCTD17, CACNA1E, ZNF428, PSME2, GPR68, RPS9, ELP5, LIPE, H1-3, HAPLN2, VWA7, OSGEP, CCL24, SLC16A3, AMH, ACSF2, ASPSCR1, IFI35, SLC68A1, GNAI2, BCAP31, SDHAF1, TMEM143, ABCB9, ETV2,
CST6, PDPN, PRSS50, GDAP1, TMEM115, ICAM5, SIGLEC7, ISOC2, MMP17, TH, ALOX15B, SFRP5, ACVRL1, SLC35F6, FNDC8, ACE, NYX, PHF7, LCN1, SHARPIN, H2AC25, COL9A1, FANCC, TSSC4, BNIP1,
LYPLA2, PTDSS2, PARD6A, HYAL2, OPRD1, DNAJC8, NKX2-8, PEX16, FSCN2, MYH15, LMAN2, PLEKHJ1, S1PR2, PIGB, TMEM208, FN3K, ARMC7, SLC25A23, SLC12A4, TK1, NOL12, ERI3, GZMM, GPD1, MEG3,
RAB40AL, R3HCC1, AMHR2, TST, RPS6KB2, NAT1, PNMA3, MRPS7, HSF4, PRKACG, TMEM51, ABHD17A, PPP1R37, SULT4A1, PIN1P1, EVX1, NECAB3, CYP11B2, SLC10A2, PRDM12, AAAS, MAPK11, ANO10, TTC38, MRPS11,
ANKRD53, MAGT1, MYO15A, GHSR, IP6K2, NOSIP, MRPS15, SH3BP1, MYBPC3, CCDC9, CHRNA10, DEF8, DNAJC4, INHA, TPSD1, GPX4, FAABTP, CDKAL1, OTULINL, GLB1, MBL1P, ZNHIT1, MNMIP1, MXD4, CYP46A1,
ELP6, GET1, CCT8L2, DNASE1L2, OXCT2, FZR1, BAD, KCNH4, PSORS1C2, UCN, NKX2-5, CHMP1A, GJA4, LBX1, DHX58, RBMXL2, PSD, CLPTM1, EEF1A2, KCNIP2, GCAT, LAMC3, ARF5, SLC9A3, RALY,
TRAIP, ZNF35, PICK1, ESPN, CPNE6, CD72, TSKS
